CPC007 A375 24H-BRD-K05153001-10.0
Homo sapiens, Enrichr library LINCS L1000 Chem Pert

Set type: genes differentially expressed after treatment with a drug or compound
Resource: https://clue.io/

Up-regulated or higher (154):
AAMDC AASS ABAT ABR ACTL7A ADCY2 ADD3 ADH5 AKR1B1 AKT1 ALDH1L1 ALDH3A2 ANP32A ANXA11 APEH APOE ARHGEF3 ARID5B ASAP2 ASRGL1 ATP2B3 ATXN2L AURKA BRD3OS BTF3P11
BZW1 C11orf71 C2CD5 C5 CASP5 CASQ1 CAV2 CBLL1 CCDC144A CCDC59 CCL25 CCND1 CDC5L CDH3 CDHR1 CDK1 CDKN2D CEP72 CEP76 CEP83 CHMP4A CHRNA9 COL8A2 CRTC1 CYLD
CYP4A11 DBH DCAF10 DCAF11 DDX31 DERA DICER1 DNAJB4 DNAJC9 DNMT3L EDA EHD1 EI24 EPOR ESR1 ETV2 FBP2 FBXO9 FOXC2 FOXRED2 GABRA3 GAPDH GJB3 GTF2E2 GTSE1
HACL2 HAVCR1 HIGD1B HLF HNF4G HNRNPAB HSD17B11 HSPA1L IGF2BP2 IGFBP1 IGFBP2 IGHM INF2 ISYNA1 ITGB5 ITGB6 JPT2 KANSL2 KAT7 KCNK5 KCNN4 KHDRBS3 KLHL26 LAMB4 LDAH
LDB1 LOXL1 MAGOHB MAIP1 MARS1 MFNG MLEC MNAT1 MYCBP2 NOSIP NPTN NR0B1 NR0B2 NRG1 P4HA2 PCDH7 PDGFRL PHKB PKP3 POLE2 PPCDC PPFIBP1 PRCP PRKAG2 PRPF18
PRY PTK2B PTPRF RAD50 RASGRP2 RBM15B RFC5 RGS9 RTN3 SLC27A3 SMC1A SMNDC1 SPICE1 SYNGR3 SYTL2 TAF1D TALDO1 TANC2 TAX1BP1 TCERG1 TCP11L1 TGFB2 TGM4 UBQLN2 UNC93B1
VAV3 VWA7 ZNF512B ZNF839

Down-regulated or lower (168):
ADAM5, CDKL5, CENPA, H2BC5, CNIH1, MTA1, FBXW10B, PPP1R7, GK, H2AZ2, DAXX, HES1, PUF60, CYP1A1, FRAT2, EAF2, ADD3, DLX4, ZC2HC1C, NENF, GMIP, CD86, ADO, C19orf53, SYNRG,
LSR, APPBP2, PLEKHH3, ENOPH1, ASPH, EGFR, PSD4, GPR25, CEP57, CCNC, GINS2, KIFBP, FGFR2, H2AC8, GCAT, GRK3, IDS, GFI1B, SACK1E, TFDP1, NPRL3, EBP, FCAR, PTPRC, ACTR5,
ADGRE1, GTF2A1, ADGRE5, CDC14A, DHRS2, COMT, CES3, AP4S1, COL4A6, BCAT1, ARHGDIB, GPX7, ANAPC5, CTSE, ASB1, IFNA14, NDUFS3, CHRNA4, CCL22, CPS1, APOA1, CD84, ARMC8, POU4F3, FGF18,
FOXO3, NRXN2, POU4F2, PIK3R3, CASP10, ITGB5, PCM1, STAT5B, NUMA1, GPATCH3, ACAD8, EPHA4, DBN1, COL10A1, FLJ11292, OXCT1, GATA3, RPL23AP7, CIC, ADGRB3, HIF1AN, DUSP3, CD24, PSME2, TOP2A,
ARHGEF40, MAPKAPK5, ANKRD27, PEBP1, ALDOB, MIR9-1HG, CYP2D6, ARMC9, SHC1, DEGS1, APAF1, BCLAF1, CD69, CNOT6, ACTB, ATP5MJ, PPARD, GPLD1, ELMO1, FRAT1, GNB3, FUBP1, HROB, EIF4G1, IFNA16,
KCNN2, MYL9, CCZ1, DBI, FERMT2, GUCA2B, BTN3A1, ATP5PB, ATF7IP, CDH18, WASF3, DLD, DDR1, PIP4K2B, EBLN2, BAD, ARHGEF10, DAG1, IFRD1, ARSB, CNTLN, CD47, IRF5, DENR, RNH1,
FAM215A, TIMM17B, LINC00574, GTF2H5, RADX, C2CD2, ACOT13, RPN1, GMPR2, MAN2B1, CLDN9, PIGB, BORCS6, FXYD3, PLXNC1, COL5A1, CCDC33, CD6
